Organism: Homo sapiens
Source: Harmonizome dataset CMAP Signatures of Differentially Expressed Genes for Small Molecules
Set type: small molecule perturbation
Association: gene-small molecule associations by differential expression of gene following small molecule perturbation
Measurement: gene expression by microarray

Increased expression (100):
SYT11, GRK5, HERC5, NEAT1, NPC1, CDKN2D, RALGPS1, ITPR1, CYP4F2, DYRK3, LYST, PIK3CD, BAIAP2, CYP46A1, STXBP1, SERPINB9, SAT1, GTF2B, NEK1, DNAJB4, GRAMD1C, TMSB15A, MAPRE2, DPYSL4, GEM,
KLHL24, FSCN1, KIF5C, RGL1, SHFL, RPS6KA5, SERPINI1, NPL, KIF13B, FLRT3, SIRT4, CLGN, CPM, JAKMIP2, FKBP1B, DHRS2, LSS, STON1, PRPH, HSPA2, LIMA1, BAIAP3, PKIA, ELL2, GFPT2,
TLR5, ARMCX2, FYN, DZANK1, SLC17A7, ACSBG1, GLS, RUNDC3B, ULBP2, GLRX, STK17A, RAB8B, PCDH9, OASL, CXADR, CYLD, AGFG2, RIPK4, ADD3, CRISPLD2, MAP1B, ZDHHC11, ZNF204P, TUFT1, ELOVL4,
WDR19, DNAJC12, ALDOC, HOXA1, HEY1, DNAJC6, AKAP12, SELENOP, ST3GAL5, SH3GL3, CSRP2, ZNF10, ZCCHC24, RTN2, CCDC28A, AHNAK2, SNAI2, GLDC, WDR47, SERPINB5, CORO1A, TXNIP, HMGCS1, RGS2, DNAI7

Decreased expression (99):
ACKR3, ADGRA3, ADNP, AKAP8, AMIGO2, AP5S1, BANP, BPTF, BRINP3, CASD1, CBFA2T3, CDC50B, CDKN1B, CLDN4, COIL, CTCF, CTDSP1, CUL1, CXCL12, DKK1, DUSP4, E2F3, EFNA1, EGR3, ERBIN,
FJX1, FOXA1, FOXC1, FOXD1, GABPB1, GATA3, GPRC5C, GTF2IRD1, HIRIP3, HIVEP1, HOXC11, INHBB, IRS1, IRX5, JADE1, KEAP1, KMT5B, LRFN4, LUC7L2, MCM9, MED22, MEPCE, MMACHC, MSL1, MYC,
MYD88, NCOA6, NR2F2, NRIP1, NSD1, P2RY6, PHLDA3, PLEKHO1, PLK1, POGK, PPAN, PPP4R3B, PPRC1, PRR15L, PTPN9, RASGRP1, RBM23, SEMA4C, SETD1B, SFMBT1, SLC29A2, SLC6A14, SMAD7, SMG9, SMYD5,
SREK1, SRSF4, STBD1, STC2, TGIF1, TLCD3A, TMEM268, TOE1, TRIB1, TRIB3, TRIM16, TRIM8, TRPS1, TSKU, UBL4A, UBTF, VPS54, XBP1, ZBED5, ZC3H4, ZHX2, ZIC1, ZNF282, ZNF692

Set: trichostatin A-1014
